Gene list: Oxaliplatin_MIA PaCa-2
Species: Homo sapiens
Database: Harmonizome dataset Tahoe Therapeutics Tahoe 100M Perturbation Atlas
Description: Oxaliplatin perturbation in MIA PaCa-2 cell line (Tahoe Therapeutics)
Set type: drug perturbation
Association: gene-drug perturbation associations by differential expression of gene following drug perturbation
Measurement: gene expression by RNA-seq

Increased expression (100):
- PSD3 (pleckstrin and Sec7 domain containing 3)
- DST (dystonin)
- TP63 (tumor protein p63)
- IMMP2L (inner mitochondrial membrane peptidase subunit 2)
- MT2A (metallothionein 2A)
- HLA-B (major histocompatibility complex, class I, B)
- NFAT5 (nuclear factor of activated T cells 5)
- NPAS2 (neuronal PAS domain protein 2)
- BCAR3 (BCAR3 adaptor protein, NSP family member)
- CAPRIN2 (caprin family member 2)
- DPYD (dihydropyrimidine dehydrogenase)
- WWTR1 (WW domain containing transcription regulator 1)
- ZDHHC14 (zDHHC palmitoyltransferase 14)
- STAT1 (signal transducer and activator of transcription 1)
- CADM2 (cell adhesion molecule 2)
- FMNL2 (formin like 2)
- HIVEP3 (HIVEP zinc finger 3)
- RNF213 (ring finger protein 213)
- RAD51B (RAD51 paralog B)
- CD44 (CD44 molecule (IN blood group))
- POTEF (POTE ankyrin domain family member F)
- TSC22D1 (TSC22 domain family member 1)
- CMIP (c-Maf inducing protein)
- HNRNPA2B1 (heterogeneous nuclear ribonucleoprotein A2/B1)
- PDE10A (phosphodiesterase 10A)
- PRELID2 (PRELI domain containing 2)
- SP100 (SP100 nuclear body protein)
- SEMA3A (semaphorin 3A)
- DNER (delta/notch like EGF repeat containing)
- EIF2AK2 (eukaryotic translation initiation factor 2 alpha kinase 2)
- TGM2 (transglutaminase 2)
- HSP90AA1 (heat shock protein 90 alpha family class A member 1)
- GBE1 (1,4-alpha-glucan branching enzyme 1)
- RUNX1 (RUNX family transcription factor 1)
- RIGI (RNA sensor RIG-I)
- CFLAR (CASP8 and FADD like apoptosis regulator)
- VCL (vinculin)
- AGAP1 (ArfGAP with GTPase domain, ankyrin repeat and PH domain 1)
- EXOC4 (exocyst complex component 4)
- DOCK1 (dedicator of cytokinesis 1)
- ZC3HAV1 (zinc finger CCCH-type containing, antiviral 1)
- WARS1 (tryptophanyl-tRNA synthetase 1)
- MACF1 (microtubule actin crosslinking factor 1)
- OAS3 (2'-5'-oligoadenylate synthetase 3)
- PODXL (podocalyxin like)
- TNS3 (tensin 3)
- DDX60L (DExD/H-box 60 like)
- PLEKHA4 (pleckstrin homology domain containing A4)
- RASSF8 (Ras association domain family member 8)
- SERPINE1 (serpin family E member 1)
- SMYD3 (SET and MYND domain containing 3)
- ENO1 (enolase 1)
- SMAD3 (SMAD family member 3)
- NT5E (5'-nucleotidase ecto)
- KCNMA1 (potassium calcium-activated channel subfamily M alpha 1)
- RPS12 (ribosomal protein S12)
- MT1E (metallothionein 1E)
- RPL31 (ribosomal protein L31)
- PARP14 (poly(ADP-ribose) polymerase family member 14)
- IFI6 (interferon alpha inducible protein 6)
- BIRC3 (baculoviral IAP repeat containing 3)
- TMSB4X (thymosin beta 4 X-linked)
- MGAT5 (alpha-1,6-mannosylglycoprotein 6-beta-N-acetylglucosaminyltransferase)
- ZBTB38 (zinc finger and BTB domain containing 38)
- ECE1 (endothelin converting enzyme 1)
- BICD1 (BICD cargo adaptor 1)
- PMEPA1 (prostate transmembrane protein, androgen induced 1)
- PRKCE (protein kinase C epsilon)
- OGT (O-linked N-acetylglucosamine (GlcNAc) transferase)
- HLA-A (major histocompatibility complex, class I, A)
- LOC112694756 (uncharaterized LOC112694756)
- ADARB1 (adenosine deaminase RNA specific B1)
- INTS6 (integrator complex subunit 6)
- MYH9 (myosin heavy chain 9)
- SDC4 (syndecan 4)
- NONO (non-POU domain containing octamer binding)
- RFFL (ring finger and FYVE like domain containing E3 ubiquitin protein ligase)
- IFIT3 (interferon induced protein with tetratricopeptide repeats 3)
- ITPR3 (inositol 1,4,5-trisphosphate receptor type 3)
- POLA1 (DNA polymerase alpha 1, catalytic subunit)
- HELZ2 (helicase with zinc finger 2)
- SERPINA3 (serpin family A member 3)
- IQCJ-SCHIP1 (IQCJ-SCHIP1 readthrough)
- PKM (pyruvate kinase M1/2)
- B2M (beta-2-microglobulin)
- CFAP299 (cilia and flagella associated protein 299)
- RERE (arginine-glutamic acid dipeptide repeats)
- WDR27 (WD repeat domain 27)
- PLEC (plectin)
- RPL37 (ribosomal protein L37)
- PTPN12 (protein tyrosine phosphatase non-receptor type 12)
- MOK (MOK protein kinase)
- LPP (LIM domain containing preferred translocation partner in lipoma)
- SDCCAG8 (SHH signaling and ciliogenesis regulator SDCCAG8)
- NEK10 (NIMA related kinase 10)
- RPL37A (ribosomal protein L37a)
- RPL35A (ribosomal protein L35a)
- GNGT1 (G protein subunit gamma transducin 1)
- PTK2 (protein tyrosine kinase 2)
- RPS17 (ribosomal protein S17)

Decreased expression (100):
- GAPDH (glyceraldehyde-3-phosphate dehydrogenase)
- HSPA5 (heat shock protein family A (Hsp70) member 5)
- HSP90B1 (heat shock protein 90 beta family member 1)
- TXNRD1 (thioredoxin reductase 1)
- PTMA (prothymosin alpha)
- VIM (vimentin)
- RAI1 (retinoic acid induced 1)
- TM4SF1 (transmembrane 4 L six family member 1)
- SCD (stearoyl-CoA desaturase)
- CANX (calnexin)
- ERO1A (endoplasmic reticulum oxidoreductase 1 alpha)
- PABPC1 (poly(A) binding protein cytoplasmic 1)
- DLG1 (discs large MAGUK scaffold protein 1)
- GARS1 (glycyl-tRNA synthetase 1)
- NAMPT (nicotinamide phosphoribosyltransferase)
- KLF6 (KLF transcription factor 6)
- ARL6IP1 (ARL6 interacting reticulophagy regulator 1)
- EZR (ezrin)
- SRGN (serglycin)
- GOLGA4 (golgin A4)
- ZFP36L1 (ZFP36 like 1 zinc finger CCCH-type)
- ANXA1 (annexin A1)
- WDR45B (WD repeat domain 45B)
- AHNAK (AHNAK nucleoprotein)
- WSB1 (WD repeat and SOCS box containing 1)
- JMJD1C (jumonji domain containing 1C)
- EREG (epiregulin)
- NPM1 (nucleophosmin 1)
- EIF1 (eukaryotic translation initiation factor 1)
- TMEM41B (transmembrane protein 41B)
- KDM3A (lysine demethylase 3A)
- LMAN1 (lectin, mannose binding 1)
- RTN4 (reticulon 4)
- ARID4B (AT-rich interaction domain 4B)
- SLC38A2 (solute carrier family 38 member 2)
- PPP2R2A (protein phosphatase 2 regulatory subunit Balpha)
- TMEM123 (transmembrane protein 123)
- TNFRSF10B (TNF receptor superfamily member 10b)
- RBM39 (RNA binding motif protein 39)
- SLC25A36 (solute carrier family 25 member 36)
- UBC (ubiquitin C)
- ZFR (zinc finger RNA binding protein)
- IBTK (inhibitor of Bruton tyrosine kinase)
- RB1CC1 (RB1 inducible coiled-coil 1)
- MAP1LC3B (microtubule associated protein 1 light chain 3 beta)
- DSCAM (DS cell adhesion molecule)
- TAX1BP1 (Tax1 binding protein 1)
- NPEPPS (aminopeptidase puromycin sensitive)
- PIK3C2A (phosphatidylinositol-4-phosphate 3-kinase catalytic subunit type 2 alpha)
- ZMYND8 (zinc finger MYND-type containing 8)
- TAF1D (TATA-box binding protein associated factor, RNA polymerase I subunit D)
- ZNF292 (zinc finger protein 292)
- UPP1 (uridine phosphorylase 1)
- TNFRSF10D (TNF receptor superfamily member 10d)
- CSDE1 (cold shock domain containing E1)
- SEC31A (SEC31 homolog A, COPII component)
- SBF2 (SET binding factor 2)
- KLHL24 (kelch like family member 24)
- KHDRBS1 (KH RNA binding domain containing, signal transduction associated 1)
- RPS6KA3 (ribosomal protein S6 kinase A3)
- ACTR2 (actin related protein 2)
- DDX50 (DExD-box helicase 50)
- WASF2 (WASP family member 2)
- EIF4A1 (eukaryotic translation initiation factor 4A1)
- CALR (calreticulin)
- YME1L1 (YME1 like 1 ATPase)
- TCEA1 (transcription elongation factor A1)
- HMGA1 (high mobility group AT-hook 1)
- PRKRIP1 (PRKR interacting protein 1)
- EMP1 (epithelial membrane protein 1)
- IARS1 (isoleucyl-tRNA synthetase 1)
- RABGEF1 (RAB guanine nucleotide exchange factor 1)
- MIB1 (MIB E3 ubiquitin protein ligase 1)
- SERPINB1 (serpin family B member 1)
- PDIA3 (protein disulfide isomerase family A member 3)
- SRP72 (signal recognition particle 72)
- PJA2 (praja ring finger ubiquitin ligase 2)
- RAB1A (RAB1A, member RAS oncogene family)
- ARHGAP29 (Rho GTPase activating protein 29)
- HIF1A (hypoxia inducible factor 1 subunit alpha)
- S100A10 (S100 calcium binding protein A10)
- NIPSNAP2 (nipsnap homolog 2)
- ZNF217 (zinc finger protein 217)
- RIOK3 (RIO kinase 3)
- SEPTIN7 (septin 7)
- CENPF (centromere protein F)
- MORF4L2 (mortality factor 4 like 2)
- HSPA9 (heat shock protein family A (Hsp70) member 9)
- RSL1D1 (ribosomal L1 domain containing 1)
- RLF (RLF zinc finger)
- GCC2 (GRIP and coiled-coil domain containing 2)
- ITFG1 (integrin alpha FG-GAP repeat containing 1)
- ACBD3 (acyl-CoA binding domain containing 3)
- MINDY2 (MINDY lysine 48 deubiquitinase 2)
- SINHCAF (SIN3-HDAC complex associated factor)
- RASAL2 (RAS protein activator like 2)
- NOP58 (NOP58 ribonucleoprotein)
- MIS18BP1 (MIS18 binding protein 1)
- CD2AP (CD2 associated protein)
- MAP4 (microtubule associated protein 4)
